# KCNC3

Organism: Homo sapiens
Source: Harmonizome dataset LINCS L1000 CMAP CRISPR Knockout Consensus Signatures
Set type: gene perturbation
Association: gene-gene associations by differential expression of gene A following perturbation of gene B
Measurement: gene expression by L1000 assay

potassium channel, voltage gated Shaw related subfamily C, member 3. The Shaker gene family of Drosophila encodes components of voltage-gated potassium channels and is comprised of four subfamilies. Based on sequence similarity, this gene is similar to one of these subfamilies, namely the Shaw subfamily. The protein encoded by this gene belongs to the delayed rectifier class of channel proteins and is an integral membrane protein that mediates the voltage-dependent potassium ion permeability of excitable membranes. Alternate splicing results in several transcript variants. [provided by RefSeq, Mar 2014] (NCBI Entrez Gene Database, 3748)

Increased expression (249):
TMEM158 CHI3L1 COPS7A FGFR3 LTF CXCL9 IDO1 FIS1 AKR7A2 NUSAP1 MAD2L1 SLC6A8 MAP7 CCNB2 BIRC5 VCAM1 POLE2 KIF20A H2AX ITGAE CRIP2 ZBTB18 FAM3C CPVL FGL2
DLGAP5 DNAJA3 FKBP1B PRC1 MXRA7 GNA11 RPA3 ENO2 FABP7 TOP2A DCXR NPY SUB1 AMD1 PRKAR2B NRGN PCP4 TCF4 GZMB LMNB2 GARS1 COPS4 KLHDC3 ADO SERPINF1
RHOBTB3 DPM3 GJA1 AURKA CTSK ELP5 LDOC1 APMAP NEK2 PPP3CB CDC20 TMEM14A ELN FCER1A FASN PAN2 HMGB2 TMEM165 MRPL12 CCNF PFN2 CCNA2 KDELR2 TRIB2 PSRC1
GINS1 IGSF6 HPF1 NIPSNAP2 PFKM PRIM1 IDH2 HMGN4 CHKB LMNB1 SERPINE2 CPB1 ELOVL6 CA2 GNAO1 TMSB15A SLC37A4 APOBEC3G NT5DC2 RNASE6 CDK1 DGKZ LGALS1 KIF18B OLFM4
LBR PRUNE1 THAP12 MYBL1 FOXM1 TMEM38B HMBS TARDBP GRAMD4 ATP13A3 THY1 PPP1R3C HDAC2 NTS CXCL10 LRRC17 PPA2 VBP1 NCAPD3 GNG10 ARB2A SOX11 OGFOD3 DUT LGALS2
ABCE1 CDC42EP3 CDKN3 LGR5 CLEC10A MYCL GUCY1A1 GGH DBF4 RACGAP1 RUFY3 OIP5 MCM6 RANBP1 TIPRL CHST2 GSTA4 HBD LOXL1 TSPAN5 UBE2S PRKD3 NANOG CETN2 SLC5A6
RPS5 AKR1C3 SPON1 ATF1 NXN BCL11A TNNT1 NXT1 CNN3 TNC ABHD10 TMEM14B NDUFA5 CD300A P4HA1 GSAP SPRY1 CENPX UBL3 TRMT5 KIF1B AURKB TSPAN6 MMP12 AGT
LSM4 LSM6 CYFIP1 SDC2 VDAC3 RPA1 SLC25A11 PTTG1 SLC15A2 USP1 HADHA P2RY14 CD320 DNASE1L3 PLA2G7 PDP1 PIMREG GRIA2 IGF2BP3 KIF4A PTMS GAS1 ECI2 MYB SHOX2
EHBP1L1 NEO1 LPAR1 PCLAF NOL11 UBP1 GLUL BTBD2 HOXB2 CDC42EP4 LRIG1 LEPR PLEK VOPP1 ABHD17A DLEU1 FXYD6 NMU HLA-DMB UAP1 ARPP19 MTMR1 IL2RB PHACTR2 DSE
AIMP1 PRDX2 METAP1 HPGD CA9 CST3 AKR7A3 SPTSSA RAPSN TPSAB1 ANP32E DCK NME4 TMEM168 ENPP2 MAGEF1 WDR41 AP2M1 CD8A LSM2 GATM NPM3 ATP10D COMMD8

Decreased expression (248):
IFI27, ISG15, MX1, HSPA1A, IFIT1, CDKN1A, IFI6, IFI44L, SLPI, CXCL8, ASS1, OAS1, HMOX1, AQP3, IFIT3, KLK10, S100A11, MVP, OAS3, ISG20, IFI44, OAS2, RIGI, SAMD9, TFPI2,
SLC39A8, HERC6, SP110, MX2, ATF3, IRF7, HSPB1, KLF6, TRIM22, CD55, KRT14, MT2A, LAMC2, SPRR2B, RELB, TMBIM1, OASL, CCN2, GPRC5A, TNFSF10, MT1H, CXCL2, MCL1, SCEL, CTSC,
MT1X, SERPINB2, DEFB1, CXCL1, ABHD4, EGR1, TNFRSF10B, EFNA1, F2RL1, LAMB3, MT1HL1, AHNAK2, IFIH1, UPP1, PDZK1IP1, DNAJB2, STAT3, IL1R1, FBXO11, HAL, TUBB2B, HSPA2, RNASET2, IFITM1, HSPB8,
IFI16, TGFA, INAVA, TNIP1, AKR1B10, S100P, IGF1R, LAMP3, ALDH1A3, ZFP36, ZMAT3, USP18, IL6ST, SLC12A2, LGALS3BP, H2BC5, RSAD2, VAMP8, LAMA3, MAFB, SLC18A1, S100A7, TXLNA, VNN1, HMGCS1,
PARP12, MYO6, ELF1, TIPARP, NVL, RPS27L, SP100, TUBA4A, IL36G, GBP2, SERPINA5, PELI1, IRF9, DSP, HSP90AA1, RBMS1, GAB2, NT5C2, XBP1, MT1F, NFKBIA, BAG3, RRAD, ABLIM1, IL6,
STXBP2, BTG2, CFD, ADAR, SQSTM1, MGLL, MT1G, TFPI, CEACAM6, PLAAT3, CRCT1, LRRFIP1, DDIT3, RAB11FIP1, HBEGF, JUP, STAT1, SERPINB1, PMEPA1, SCGB2A2, HSPH1, ARHGEF2, CCL20, CXCL5, MPDZ,
CNOT4, HERC5, MAP1LC3B, BPHL, LARP1, HSPD1, HSPA5, CST1, AOPEP, PABPC3, EDN3, SLC67A1, FOSB, WWC1, PMAIP1, BST2, H2AC6, SH3GLB1, CTSL, RBM34, SPRR1A, AMIGO2, CNTN1, LCN2, MICB,
SELE, RHCG, ALDH3B1, CHAC1, MKNK2, PRSS21, PTGES, RGCC, RTCA, GNG5, CYP1A1, ANXA1, FLRT3, TUBB2A, PKD1P1, MYO1B, CLEC2B, QPRT, MAP4K4, CTSA, DNAJA1, NEU1, BMP2, POLDIP2, SERPINE1,
NAV2, SLC30A1, FOXO1, ATIC, IL1A, RNF167, AMH, OSBPL9, TRIM29, SCNN1A, SPR, NT5E, TICAM1, KLF4, BIK, P4HA2, PHF11, NOLC1, MAOA, IFIT2, GPR137B, BCAS1, PAPPA, ECM1, ELL2,
MSLN, SAT1, ZC3HAV1, MUC5B, ABCC3, OGA, TSPAN1, CTTN, SLCO3A1, FNDC3B, CTH, SOX4, EIF5, CLTB, B4GALT4, ATP6V0E1, MT1E, ZDHHC11, PI3, BCAT1, HSPA6, PRKD2, JPT2

Link: https://ncbi.nlm.nih.gov/gene/3748
